# digoxigenin-5275

Organism: Homo sapiens
Source: Harmonizome dataset CMAP Signatures of Differentially Expressed Genes for Small Molecules
Set type: small molecule perturbation
Association: gene-small molecule associations by differential expression of gene following small molecule perturbation
Measurement: gene expression by microarray

Increased expression (100):
- ACP3 (acid phosphatase 3)
- ADM (adrenomedullin)
- AFF4 (ALF transcription elongation factor 4)
- AKAP8L (A-kinase anchoring protein 8 like)
- AMOTL2 (angiomotin like 2)
- ARTN (artemin)
- ATF3 (activating transcription factor 3)
- ATF7IP (activating transcription factor 7 interacting protein)
- AVPI1 (arginine vasopressin induced 1)
- BCL6 (BCL6 transcription repressor)
- CCDC88C (coiled-coil and HOOK domain protein 88C)
- CCN1 (cellular communication network factor 1)
- CCN2 (cellular communication network factor 2)
- CCNT2 (cyclin T2)
- CDK19 (cyclin dependent kinase 19)
- CDKN2AIP (CDKN2A interacting protein)
- CGA (glycoprotein hormones, alpha polypeptide)
- CLDN1 (claudin 1)
- CLK1 (CDC like kinase 1)
- CLK4 (CDC like kinase 4)
- CNOT4 (CCR4-NOT transcription complex subunit 4)
- CYP1A1 (cytochrome P450 family 1 subfamily A member 1)
- DDIT3 (DNA damage inducible transcript 3)
- DLX2 (distal-less homeobox 2)
- DUSP1 (dual specificity phosphatase 1)
- DUSP4 (dual specificity phosphatase 4)
- DUSP8 (dual specificity phosphatase 8)
- DYRK1A (dual specificity tyrosine phosphorylation regulated kinase 1A)
- EDN1 (endothelin 1)
- EED (embryonic ectoderm development)
- EFNA1 (ephrin A1)
- EGR1 (early growth response 1)
- EGR2 (early growth response 2)
- EPHA2 (EPH receptor A2)
- EWSR1 (EWS RNA binding protein 1)
- FOS (Fos proto-oncogene, AP-1 transcription factor subunit)
- GEM (GTP binding protein overexpressed in skeletal muscle)
- H1-6 (H1.6 linker histone, cluster member)
- H2AC14 (H2A clustered histone 14)
- H4C3 (H4 clustered histone 3)
- HBP1 (HMG-box transcription factor 1)
- HIC2 (HIC ZBTB transcriptional repressor 2)
- HOXC13 (homeobox C13)
- ID3 (inhibitor of DNA binding 3)
- IDI2-AS1 (IDI2 antisense RNA 1)
- IER2 (immediate early response 2)
- IP6K2 (inositol hexakisphosphate kinase 2)
- JUN (Jun proto-oncogene, AP-1 transcription factor subunit)
- JUND (JunD proto-oncogene, AP-1 transcription factor subunit)
- KAT6A (lysine acetyltransferase 6A)
- KDM6A (lysine demethylase 6A)
- KLF10 (KLF transcription factor 10)
- KLF6 (KLF transcription factor 6)
- KLHL20 (kelch like family member 20)
- KLHL24 (kelch like family member 24)
- KMT2A (lysine methyltransferase 2A)
- KPNA5 (karyopherin subunit alpha 5)
- LINS1 (lines homolog 1)
- MAFF (MAF bZIP transcription factor F)
- MAFG (MAF bZIP transcription factor G)
- MCL1 (MCL1 apoptosis regulator, BCL2 family member)
- MORC3 (MORC family CW-type zinc finger 3)
- MXD1 (MAX dimerization protein 1)
- NEAT1 (nuclear paraspeckle assembly transcript 1)
- NFAT5 (nuclear factor of activated T cells 5)
- NR4A1 (nuclear receptor subfamily 4 group A member 1)
- NR4A2 (nuclear receptor subfamily 4 group A member 2)
- NR4A3 (nuclear receptor subfamily 4 group A member 3)
- OVOL1 (ovo like transcriptional repressor 1)
- PDP1 (pyruvate dehydrogenase phosphatase catalytic subunit 1)
- PHLDA1 (pleckstrin homology like domain family A member 1)
- PIP5K1A (phosphatidylinositol-4-phosphate 5-kinase type 1 alpha)
- PNRC1 (proline rich nuclear receptor coactivator 1)
- PPP1R15A (protein phosphatase 1 regulatory subunit 15A)
- RARA (retinoic acid receptor alpha)
- RASSF1 (Ras association domain family member 1)
- RBM5 (RNA binding motif protein 5)
- RLF (RLF zinc finger)
- S100A8 (S100 calcium binding protein A8)
- SAT1 (spermidine/spermine N1-acetyltransferase 1)
- SERTAD3 (SERTA domain containing 3)
- SFPQ (splicing factor proline and glutamine rich)
- SKIL (SKI like proto-oncogene)
- SLC19A2 (solute carrier family 19 member 2)
- SPRY4 (sprouty RTK signaling antagonist 4)
- STX3 (syntaxin 3)
- SWAP70 (switching B cell complex subunit SWAP70)
- TRA2A (transformer 2 alpha homolog)
- TSC22D2 (TSC22 domain family member 2)
- TXNIP (thioredoxin interacting protein)
- UBE2H (ubiquitin conjugating enzyme E2 H)
- WAC (WW domain containing adaptor with coiled-coil)
- YRDC (yrdC N6-threonylcarbamoyltransferase domain containing)
- YTHDC1 (YTH N6-methyladenosine RNA binding protein C1)
- ZBTB40 (zinc finger and BTB domain containing 40)
- ZEB1 (zinc finger E-box binding homeobox 1)
- ZMYM2 (zinc finger MYM-type containing 2)
- ZMYM5 (zinc finger MYM-type containing 5)
- ZNF335 (zinc finger protein 335)
- ZNF654 (zinc finger protein 654)

Decreased expression (99):
ADAT1, AMIGO2, ANKRD46, ARMCX1, ASB13, CAMTA1, CANT1, CAPRIN2, CBR3, CBR4, CPT2, DEAF1, DET1, DNAAF2, ECHDC3, EEF2KMT, EFNA3, EIF2B3, ETAA1, FADD, FAM114A2, FAM86B1, FANCF, GEMIN4, GEMIN6,
GOLGA5, GPR19, GTF2E1, HIRIP3, HOXC6, IRX4, JRKL, KRCC1, LINC00339, LOC100287590, MACROH2A2, MEIS1, MKKS, MLYCD, NDST2, ORC3, OXSM, PAAF1, PAGR1, PALB2, PER3, PMCH, POLR3B, POP1, PPP1R3D,
PRMT7, PRR3, PTCD2, PUS7L, RAP1GAP2, RDH14, RHOBTB1, RIBC2, RNF31, ROBO1, RPP40, RPUSD2, RSAD1, RUFY2, S100PBP, SACS, SCO2, SLC25A28, SLC33A1, SOWAHC, SPATA7, STARD13, TBC1D31, TBCCD1, TFB1M,
THNSL1, TNFRSF21, TRAPPC11, TRIM16, TRIM27, TRIM45, TRIM66, TRMT1L, TSEN2, TXNRD3, WDR3, XBP1, ZBED8, ZBTB24, ZBTB3, ZC3H4, ZIC1, ZNF23, ZNF239, ZNF248, ZNF573, ZNF623, ZNF652, ZXDC
